BRD-K70161581_-666_A375_6.0_h_10.0_um
Homo sapiens, Harmonizome dataset LINCS L1000 CMAP Signatures of Differentially Expressed Genes for Small Molecules

Set type: small molecule perturbation
Association: gene-small molecule associations by differential expression of gene following small molecule perturbation
Measurement: gene expression by L1000 assay

Increased expression (83):
1060P11.3, ADM, ALDOC, ATF3, BHLHE40, BNIP3, BNIP3L, BTG2, CALML5, CD55, CDKN1A, CEBPB, CHIC2, CLIC4, CST6, CXCL8, DDIT3, DHRS2, DUSP1, DUSP6, EGLN3, EGR1, EGR3, EIF1AY, F3,
FAM162A, FAS, FOS, FOSB, GADD45B, GDF15, GLRX, GPRC5A, HILPDA, HK2, HMOX1, ICAM1, IER2, IER3, IER5, IGFBP3, IMPA2, JUN, JUNB, JUND, KDM3A, KLF4, KRT23, MAFF, MAP7,
MAPKAPK5, MT1M, MUC5B, NDRG1, NEBL, NOTCH2NLA, NPIPB3, NR4A1, NR4A2, P4HA1, PDGFA, PGK1, PLOD2, PMAIP1, PPP1R15A, RAB20, RGS2, RHOB, RNMT, S100P, SFN, SGK1, SIK1, SLC2A1, SLC2A3,
SLPI, TENT5A, TFRC, TMEM45A, TNFAIP3, VEGFA, WSB1, ZFP36

Decreased expression (30):
ALDOB, APBB2, CCNF, CD2, CD200, CFB, CHGB, COL3A1, CPB1, CXCL11, CXCL9, DACH1, DIPK1A, FBLN1, GZMB, HSPA1A, IFI16, IKZF1, LEF1, LSM5, LUC7L3, MAN1A1, MEIS2, MID1, MMP7,
NETO2, SCNN1A, ST6GALNAC5, TM4SF1, UCHL1
